Set: BRD-K05104363_PD-184352_HEPG2_24_h_1.11_um
Species: Homo sapiens
Database: Harmonizome dataset LINCS L1000 CMAP Signatures of Differentially Expressed Genes for Small Molecules
Set type: small molecule perturbation
Association: gene-small molecule associations by differential expression of gene following small molecule perturbation
Measurement: gene expression by L1000 assay

Increased expression (78):
MSMO1 ACSL1 BEX3 GOLGA8H NCOA2 TNFSF10 FGB GC CFB SULT1A1 HPX ANG C6orf62 HSPA2 ERBB2 FADS1 RAP2A WDTC1 CAT EHHADH UGT2B15 TSKU MTSS1 C1orf115 TST
AKR1C2 FOXO4 CCNG2 FZD5 TP53TG1 FLRT2 GSTA4 AKR1C3 UGT2B28 KNG1 ABAT HMGCS2 PDCD4 NLRP2 PDZK1IP1 HSDL2 GGH SERPINA1 UCHL1 C5 RXRA CPS1 PDGFD PAH CES1
AHNAK TMT1A PCK1 AKR1C1 AGT FOLR1 GLUL SLC4A4 TM7SF2 GM2A CEBPA NMRK1 AMACR FCGBP HLA-DQA1 HMGCS1 MINDY1 FADS2 GATM SLC27A2 ALDH6A1 SCD DDX17 MAOA 1060P11.3
HMOX1 FGA CYTH1

Decreased expression (72):
ADM, AMIGO2, BAG2, BMP4, CBFB, CCN1, CD200, CD24, CD55, CEACAM1, CEMIP, COL10A1, COL1A1, COL3A1, COL6A3, CXCL13, DDX21, DKK1, DUSP6, ELK3, EMP1, ERG, FAM216A, FAM3C, FHL2,
FOSL1, GEM, GLRX, GPRC5A, GUCY1A1, HBEGF, HES1, HOPX, ICAM1, IER3, IGF1, INPP1, ITGB5, KRT18, LUM, MAFF, MSX1, P2RX5, PAM, PFKP, PHLDA1, PHLDA2, PMP22, PNO1, PRNP,
PUS7, RBPMS, RGS4, RGS5, RND3, SERPINE1, SLC16A3, SLC25A32, SLC2A3, SLC7A1, SOD2, SOX4, SPRY1, SPTBN1, THBS2, TM4SF1, TNC, TNFRSF12A, TRIM2, UPP1, VCAN, ZEB1
